Gene set: BB-75-XU05_0.01uM
Species: Homo sapiens
Database: Harmonizome dataset NIBR DRUG-seq U2OS MoA Box Gene Expression Profiles
Description: Dose=0.01uM, Scopoletin, LDL Antioxidants;Inducible Nitric Oxide Synthase (NOS-2) Inhibitors;Nicotinic Receptor Agonists;Acetylcholinesterase Inhibitors targeting ACHE, NOS2 (Novartis, 5280460)
Link: https://pubchem.ncbi.nlm.nih.gov/compound/5280460
Set type: drug perturbation
Association: gene-drug perturbation associations by differential expression of gene following drug perturbation
Measurement: gene expression by RNA-seq

Increased expression (27):
TMEM258 RPL35 FAU RPLP2 RPS16 RPL36 NBEAL1 RNF181 UXT BOLA2B SSR4 RPL30 RPS7 COX6A1 NDUFA2 S100A2 S100A6 LGALS1 RPL12 RPL13A PFDN5 NDUFA11 ELOB RPS19 UQCR11
RPL28 COX5B

Decreased expression (1):
HLA-B
